nfe2l2 15173550 liver lof mouse gpl81 gds514
Mus musculus, Enrichr library TF-LOF Expression from GEO

Study: GDS514
Set type: genes differentially expressed after knockdown, knockout, mutation or overexpression of the named gene
Resource: http://www.ncbi.nlm.nih.gov/geo/

Up-regulated or higher (77):
Igfbp2 Emc2 Ndufb10 Dtnb L35599 Sgpp1 Klk1b4 Ctsg Cystm1 Astn1 Cry1 Cdk5 Rgs7 Acbd6 Zcchc7 Fmr1 Pabpc2 Ubap2l Pcid2 Htr4 Naglu Coro2b Armc1 Dhrsx Syt1
Ppp1r2 Pigf Ndufa11 Qars1 Dvl1 Utp4 Klra7 Ndufc1 Slc3a1 Coq5 Col17a1 Znrf4 Ankzf1 Afg2a Klk1b5 Psmb4 Dynll1 Golga4 Kif1c Adsl Pdlim4 Prpf6 Gnptab Naa30 Sgf29
Ntrk3 Ache D11Ertd326e Usp22 Prm1 Renbp Shf Hsf2 Sprr2f Chaf1b H1f2 161420_R_AT Flt4 Eif3a Jchain Nkx1-2 Eogt Cltb Klk1b16 Dtd2 101349_AT Mcm7 Wbp4 Rbks Ucp1
Bcas2 Gm7426

Down-regulated or lower (71):
Aak1 Abcc3 AI841270 Aldh2 Anapc13 Ank1 Arhgef5 Atp5f1d AV252577 Banp Bcl2 Bin1 Birc3 Bmpr1a Brd3 Ccl27b Cd59a Cd59b Cdc25c Cmtr1 Col1a2 Comtd1 Ctsc Dock9 Dynlt1a
Eif4b Ethe1 Gdpd3 Ggps1 GM19947 Gnai2 Gpi1 Grb10 Gstm1 Gstm3 Hfe Ighv1-54 Iglc1 Invs Jmjd8 Kcna3 Klk4 Klrb1a Klrd1 Med12 Mrps25 Ndel1 Nr4a1 Oat Plcd1
Prps1l3 Prss12 Rasal1 Rgl2 Rock1 Rpl7-ps8 Rxra Sart3 Selenok Sf3a2 Slc25a51 Surf4 Syce2 Tfrc Lcp1 Tubgcp4 Tyk2 Ube2o Ugp2 Y17566 Znfx1
